CPC010 PC3 24H-BRD-A68065211-10.0
Homo sapiens, Enrichr library LINCS L1000 Chem Pert

Set type: genes differentially expressed after treatment with a drug or compound
Resource: https://clue.io/

Up-regulated or higher (53):
ERLIN1, DR1, GRK6, NRL, AP1S1, EDA, JUN, ADCY2, PRCP, CPD, LOXL1, ACTG1, NBR1, APOE, CORIN, BCR, ADH5, VWA7, DNAI2, RNF167, C11orf71, POLE2, SMC1A, IGHM, MEIS3P1,
ANP32A, MAP2K2, JPT2, BNC2, KIF5C, NCR3, PLCE1, GNA11, CCL2, BEX4, PIN1P1, SRCAP, ARID1A, RAD50, AMZ2, AMT, AP3S2, TANK, DLG4, GNAS, AZGP1P1, GLRA3, UBQLN2, MTMR7, PAX4,
CBLL1, MPIG6B, GALR2

Down-regulated or lower (76):
- ACOX1 (acyl-CoA oxidase 1)
- ACSBG1 (acyl-CoA synthetase bubblegum family member 1)
- ADAM5 (ADAM metallopeptidase domain 5 (pseudogene))
- AHCYL2 (adenosylhomocysteinase like 2)
- ALDH1A2 (aldehyde dehydrogenase 1 family member A2)
- ALDH7A1 (aldehyde dehydrogenase 7 family member A1)
- APPBP2 (amyloid beta precursor protein binding protein 2)
- ARHGEF40 (Rho guanine nucleotide exchange factor 40)
- ARMC8 (armadillo repeat containing 8)
- ASB1 (ankyrin repeat and SOCS box containing 1)
- ATF1 (activating transcription factor 1)
- ATP6V1D (ATPase H+ transporting V1 subunit D)
- AURKA (aurora kinase A)
- BHLHE40 (basic helix-loop-helix family member e40)
- BICD2 (BICD cargo adaptor 2)
- BIN3-IT1 (BIN3 intronic transcript 1)
- BMP7 (bone morphogenetic protein 7)
- BTN3A1 (butyrophilin subfamily 3 member A1)
- C2CD2 (C2 calcium dependent domain containing 2)
- CACNB1 (calcium voltage-gated channel auxiliary subunit beta 1)
- CAD (carbamoyl-phosphate synthetase 2, aspartate transcarbamylase, and dihydroorotase)
- CAPN3 (calpain 3)
- CCL18 (C-C motif chemokine ligand 18)
- CCL5 (C-C motif chemokine ligand 5)
- CD24 (CD24 molecule)
- CD47 (CD47 molecule)
- CD84 (CD84 molecule)
- CLINT1 (clathrin interactor 1)
- CNIH1 (cornichon family member 1)
- CNOT4 (CCR4-NOT transcription complex subunit 4)
- CNOT7 (CCR4-NOT transcription complex subunit 7)
- COX7A2 (cytochrome c oxidase subunit 7A2)
- COX7B (cytochrome c oxidase subunit 7B)
- CPNE6 (copine 6)
- CSPG4 (chondroitin sulfate proteoglycan 4)
- DAXX (death domain associated protein)
- DEGS1 (delta 4-desaturase, sphingolipid 1)
- DLEC1 (DLEC1 cilia and flagella associated protein)
- DSP (desmoplakin)
- EDNRB (endothelin receptor type B)
- EIF4G1 (eukaryotic translation initiation factor 4 gamma 1)
- ELK4 (ETS transcription factor ELK4)
- EPRS1 (glutamyl-prolyl-tRNA synthetase 1)
- FBXO11 (F-box protein 11)
- FRAT1 (FRAT regulator of Wnt signaling pathway 1)
- FRMPD4 (FERM and PDZ domain containing 4)
- GFI1B (growth factor independent 1B transcriptional repressor)
- GPR161 (G protein-coupled receptor 161)
- HBB (hemoglobin subunit beta)
- HNRNPH3 (heterogeneous nuclear ribonucleoprotein H3)
- HROB (homologous recombination factor with OB-fold)
- KNG1 (kininogen 1)
- LINC01565 (long independently transcribed non-coding RNA 1565)
- LSR (lipolysis stimulated lipoprotein receptor)
- MIF (macrophage migration inhibitory factor)
- NAV2 (neuron navigator 2)
- NENF (neudesin neurotrophic factor)
- NPR1 (natriuretic peptide receptor 1)
- NRCAM (neuronal cell adhesion molecule)
- NUP133 (nucleoporin 133)
- OR2W1 (olfactory receptor family 2 subfamily W member 1)
- OXCT1 (3-oxoacid CoA-transferase 1)
- PSME2 (proteasome activator subunit 2)
- PSMG1 (proteasome assembly chaperone 1)
- QTGAL (queuosine-tRNA galactosyltransferase)
- RASGRF1 (Ras protein specific guanine nucleotide releasing factor 1)
- RBM6 (RNA binding motif protein 6)
- RETREG2 (reticulophagy regulator family member 2)
- RPS16 (ribosomal protein S16)
- SHC1 (SHC adaptor protein 1)
- STAT5B (signal transducer and activator of transcription 5B)
- TIMM17B (translocase of inner mitochondrial membrane 17B)
- TMCO1 (transmembrane and coiled-coil domains 1)
- TRAPPC6A (trafficking protein particle complex subunit 6A)
- TRIM2 (tripartite motif containing 2)
- UBE3C (ubiquitin protein ligase E3C)
